Gene set: LJP008 HEPG2 24H-CGK-733-3.33
Species: Homo sapiens
Database: Enrichr library LINCS L1000 Chem Pert
Set type: genes differentially expressed after treatment with a drug or compound
Resource: https://clue.io/

Up-regulated or higher (92):
- ACTN1 (actinin alpha 1)
- AKAP12 (A-kinase anchoring protein 12)
- ALDH3A2 (aldehyde dehydrogenase 3 family member A2)
- ANXA5 (annexin A5)
- APOD (apolipoprotein D)
- ARG2 (arginase 2)
- ATP9A (ATPase phospholipid transporting 9A)
- BASP1 (brain abundant membrane attached signal protein 1)
- BGN (biglycan)
- CALB1 (calbindin 1)
- CAPN2 (calpain 2)
- CCN1 (cellular communication network factor 1)
- CCN2 (cellular communication network factor 2)
- CD9 (CD9 molecule)
- CERS6 (ceramide synthase 6)
- CFD (complement factor D)
- CHEK1 (checkpoint kinase 1)
- COLGALT2 (collagen beta(1-O)galactosyltransferase 2)
- CTSB (cathepsin B)
- CXCL5 (C-X-C motif chemokine ligand 5)
- CYP4B1 (cytochrome P450 family 4 subfamily B member 1)
- DDIT4 (DNA damage inducible transcript 4)
- DLK1 (delta like non-canonical Notch ligand 1)
- DNAJC6 (DnaJ heat shock protein family (Hsp40) member C6)
- DNM3 (dynamin 3)
- DUSP6 (dual specificity phosphatase 6)
- ETV5 (ETS variant transcription factor 5)
- FEZ2 (fasciculation and elongation protein zeta 2)
- FGFR1 (fibroblast growth factor receptor 1)
- FHL2 (four and a half LIM domains 2)
- FLNA (filamin A)
- GBE1 (1,4-alpha-glucan branching enzyme 1)
- GDF15 (growth differentiation factor 15)
- GLRX (glutaredoxin)
- GPX2 (glutathione peroxidase 2)
- GREM1 (gremlin 1, DAN family BMP antagonist)
- HGF (hepatocyte growth factor)
- HOMER1 (homer scaffold protein 1)
- KRT18 (keratin 18)
- KYNU (kynureninase)
- LCN2 (lipocalin 2)
- LGALS1 (galectin 1)
- LGALS3 (galectin 3)
- LIMA1 (LIM domain and actin binding 1)
- LRP10 (LDL receptor related protein 10)
- MAOB (monoamine oxidase B)
- MEIS1 (Meis homeobox 1)
- MGP (matrix Gla protein)
- MICAL2 (microtubule associated monooxygenase, calponin and LIM domain containing 2)
- MNAT1 (MNAT1 component of CDK activating kinase)
- MSX1 (msh homeobox 1)
- MT1F (metallothionein 1F)
- MT1G (metallothionein 1G)
- MT1H (metallothionein 1H)
- MT1M (metallothionein 1M)
- MT1X (metallothionein 1X)
- MT2A (metallothionein 2A)
- MVP (major vault protein)
- MXRA7 (matrix remodeling associated 7)
- NQO1 (NAD(P)H quinone dehydrogenase 1)
- PALLD (palladin, cytoskeletal associated protein)
- PBX1 (PBX homeobox 1)
- PCP4 (Purkinje cell protein 4)
- PDGFRA (platelet derived growth factor receptor alpha)
- PDLIM5 (PDZ and LIM domain 5)
- PEG3 (paternally expressed 3)
- PHGDH (phosphoglycerate dehydrogenase)
- PHLDA1 (pleckstrin homology like domain family A member 1)
- PLCB1 (phospholipase C beta 1)
- PRSS2 (serine protease 2)
- RANGRF (RAN guanine nucleotide release factor)
- RBP1 (retinol binding protein 1)
- RHOC (ras homolog family member C)
- S100A11 (S100 calcium binding protein A11)
- S100P (S100 calcium binding protein P)
- SARS1 (seryl-tRNA synthetase 1)
- SERPINA3 (serpin family A member 3)
- SERPINE1 (serpin family E member 1)
- SIX1 (SIX homeobox 1)
- SLC2A3 (solute carrier family 2 member 3)
- SMAD3 (SMAD family member 3)
- SOX9 (SRY-box transcription factor 9)
- SPOCK1 (SPARC (osteonectin), cwcv and kazal like domains proteoglycan 1)
- SPOCK2 (SPARC (osteonectin), cwcv and kazal like domains proteoglycan 2)
- SQSTM1 (sequestosome 1)
- TIMP1 (TIMP metallopeptidase inhibitor 1)
- TM4SF1 (transmembrane 4 L six family member 1)
- TPD52L2 (TPD52 like 2)
- VAT1 (vesicle amine transport 1)
- WARS1 (tryptophanyl-tRNA synthetase 1)
- WNT5B (Wnt family member 5B)
- XIST (X inactive specific transcript)

Down-regulated or lower (74):
- AGPAT5 (1-acylglycerol-3-phosphate O-acyltransferase 5)
- AQP3 (aquaporin 3 (Gill blood group))
- ARL6IP1 (ARL6 interacting reticulophagy regulator 1)
- ASF1B (anti-silencing function 1B histone chaperone)
- BEX3 (brain expressed X-linked 3)
- BIRC5 (baculoviral IAP repeat containing 5)
- C6orf62 (chromosome 6 open reading frame 62)
- CCNA2 (cyclin A2)
- CCNB2 (cyclin B2)
- CD24 (CD24 molecule)
- CDC20 (cell division cycle 20)
- CDK1 (cyclin dependent kinase 1)
- CEBPA (CCAAT enhancer binding protein alpha)
- CEP15 (centrosomal protein 15)
- CHEK2 (checkpoint kinase 2)
- CKS1B (CDC28 protein kinase regulatory subunit 1B)
- CKS2 (CDC28 protein kinase regulatory subunit 2)
- CNOT7 (CCR4-NOT transcription complex subunit 7)
- CYP51A1 (cytochrome P450 family 51 subfamily A member 1)
- DDX17 (DEAD-box helicase 17)
- DHCR7 (7-dehydrocholesterol reductase)
- ELP1 (elongator acetyltransferase complex subunit 1)
- ENPP2 (ectonucleotide pyrophosphatase/phosphodiesterase 2)
- FRZB (frizzled related protein)
- GSTT1 (glutathione S-transferase theta 1)
- GUCY1A1 (guanylate cyclase 1 soluble subunit alpha 1)
- H2AX (H2A.X variant histone)
- H2BC8 (H2B clustered histone 8)
- HMGB2 (high mobility group box 2)
- HMGCS1 (3-hydroxy-3-methylglutaryl-CoA synthase 1)
- HNMT (histamine N-methyltransferase)
- HOPX (HOP homeobox)
- HOXA5 (homeobox A5)
- IDI1 (isopentenyl-diphosphate delta isomerase 1)
- IFI6 (interferon alpha inducible protein 6)
- IMPA2 (inositol monophosphatase 2)
- KCNJ15 (potassium inwardly rectifying channel subfamily J member 15)
- LITAF (lipopolysaccharide induced TNF factor)
- MAD2L1 (mitotic arrest deficient 2 like 1)
- MAFB (MAF bZIP transcription factor B)
- MCAM (melanoma cell adhesion molecule)
- MELK (maternal embryonic leucine zipper kinase)
- MSMO1 (methylsterol monooxygenase 1)
- NAT1 (N-acetyltransferase 1)
- NEK2 (NIMA related kinase 2)
- NR1H2 (nuclear receptor subfamily 1 group H member 2)
- OLFM1 (olfactomedin 1)
- PGAM1 (phosphoglycerate mutase 1)
- PKIA (cAMP-dependent protein kinase inhibitor alpha)
- PLA2G2A (phospholipase A2 group IIA)
- PLK1 (polo like kinase 1)
- PLK2 (polo like kinase 2)
- PPIC (peptidylprolyl isomerase C)
- PRC1 (protein regulator of cytokinesis 1)
- PRKACB (protein kinase cAMP-activated catalytic subunit beta)
- PTGER4 (prostaglandin E receptor 4)
- PTTG1 (PTTG1 regulator of sister chromatid separation, securin)
- PXMP2 (peroxisomal membrane protein 2)
- REEP1 (receptor accessory protein 1)
- RGS5 (regulator of G protein signaling 5)
- SAC3D1 (SAC3 domain containing 1)
- SCD (stearoyl-CoA desaturase)
- SELENOP (selenoprotein P)
- SIVA1 (SIVA1 apoptosis inducing factor)
- SKAP2 (src kinase associated phosphoprotein 2)
- SKP2 (S-phase kinase associated protein 2)
- SLC29A1 (solute carrier family 29 member 1 (Augustine blood group))
- STMN1 (stathmin 1)
- TKT (transketolase)
- TOP2A (DNA topoisomerase II alpha)
- TUBB (tubulin beta class I)
- TUBB4B (tubulin beta 4B class IVb)
- UBE2C (ubiquitin conjugating enzyme E2 C)
- UBE2S (ubiquitin conjugating enzyme E2 S)
